Gene list: LJP005 MDAMB231 3H-SB590885-0.37
Species: Homo sapiens
Database: Enrichr library LINCS L1000 Chem Pert
Set type: genes differentially expressed after treatment with a drug or compound
Resource: https://clue.io/

Up-regulated or higher (25):
ADD3, AQP3, BEX3, CD24, CES2, CLC, CNN3, EAPP, EFEMP1, FABP1, FABP4, GSTA1, H4C3, IGLL3P, JCHAIN, KRT8, MXI1, PDCD4, PEG10, PTGS1, S100A10, S100A8, SPINK1, SPINT2, TOB1

Down-regulated or lower (39):
- MYC (MYC proto-oncogene, bHLH transcription factor)
- RRAS2 (RAS related 2)
- TLR4 (toll like receptor 4)
- MACF1 (microtubule actin crosslinking factor 1)
- DUSP2 (dual specificity phosphatase 2)
- JMJD6 (jumonji domain containing 6, arginine demethylase and lysine hydroxylase)
- NPY (neuropeptide Y)
- TMSB15A (thymosin beta 15A)
- RGS4 (regulator of G protein signaling 4)
- EGR1 (early growth response 1)
- DUSP4 (dual specificity phosphatase 4)
- PLA1A (phospholipase A1 member A)
- KAZN (kazrin, periplakin interacting protein)
- S100A2 (S100 calcium binding protein A2)
- ENC1 (ectodermal-neural cortex 1)
- HOXA10 (homeobox A10)
- ACOT9 (acyl-CoA thioesterase 9)
- MCL1 (MCL1 apoptosis regulator, BCL2 family member)
- DUSP6 (dual specificity phosphatase 6)
- IVNS1ABP (influenza virus NS1A binding protein)
- ADRB2 (adrenoceptor beta 2)
- SMURF2 (SMAD specific E3 ubiquitin protein ligase 2)
- CD44 (CD44 molecule (IN blood group))
- KLF6 (KLF transcription factor 6)
- CCL4 (C-C motif chemokine ligand 4)
- DKK1 (dickkopf Wnt signaling pathway inhibitor 1)
- NAV3 (neuron navigator 3)
- HMGA2 (high mobility group AT-hook 2)
- BIRC2 (baculoviral IAP repeat containing 2)
- EGR3 (early growth response 3)
- PROM1 (prominin 1)
- JUN (Jun proto-oncogene, AP-1 transcription factor subunit)
- MMP7 (matrix metallopeptidase 7)
- STEAP1 (STEAP family member 1)
- EGR2 (early growth response 2)
- CXCR4 (C-X-C motif chemokine receptor 4)
- FOSL1 (FOS like 1, AP-1 transcription factor subunit)
- CCND1 (cyclin D1)
- PHLDA2 (pleckstrin homology like domain family A member 2)
